Mll3 Novo Cause Endocrine GSE163264 1
Homo sapiens, Enrichr library RNAseq Automatic GEO Signatures Human

Study: GSE163264
Set type: genes differentially expressed between conditions of a GEO RNA-seq study

Up-regulated or higher (250):
ABCA5 ABCB9 ABCC13 AC010733.5 AC092933.4 AC129492.1 ACER3 AHNAK2 AKR1B1 AKT3 ALDOC ALOX5 AMZ1 ANGPTL4 APLP1 APOL1 ARAP3 ARHGAP20 ARHGAP24 ARID5A ARPC4-TTLL3 ATCAY ATOSB AXL B4GALNT3
BLOC1S5-TXNDC5 BMPER BTBD8 C14orf132 CA11 CASTOR2 CBLN2 CCDC170 CD59 CDK6 CDSN CEMIP2 CGA CHRD CILP2 CLDN10 CLEC3B CLIP4 CLPB COCH COL4A5 COL5A3 COX6C COXFA4L3 CPQ
CRLF1 CTRB2 CYFIP2 CYP2C8 DDX60 DLG5 DNAJC22 DOK6 DPPA4 DPYSL2 ECEL1 ECM1 EGR3 EMX1 ERAP1 FAAH2 FAM133A FAM167A FAM234B FLACC1 FOXI3 FURIN GABRA2 GABRQ GGT7
GJA1 GLYATL2 GPC6 GPRC5A GPRIN3 GRID1 GSN GUCY1A2 GULP1 HELZ2 HLA-B HLA-F HLA-H HLX HSPB8 IFI44 IFI44L IFI6 IFIH1 IFIT1 IFIT3 IFIT5 IGFBP3 IGFL1 IL10RA
IRF1 IRF9 IRS2 ISG15 JPH2 KBTBD11 KCNF1 KCNH3 KCNK2 KCNN4 KCNQ3 KHNYN KIAA1549L KIF5C KIFC3 KNDC1 LBH LDHB LGALS1 LIF LIN7A LMCD1 LONRF2 LOXL2 LOXL4
LRRC4 LSS LYN LYNX1 MALRD1 MAP7D2 MEGF8 MFSD6L MGAT5B MMP16 MOB3B MPP2 MRAP2 MX1 MYH14 MYO3A N4BP3 NARF NDRG1 NELL2 NEURL1 NFATC2 NLGN4X NOVA2 NPAS3
NPTX1 NRG1 NRP1 NT5E NTN3 NUTM2A OASL OTUD7A OVCH1 PAQR7 PARP14 PCDH19 PDGFD PEDS1-UBE2V1 PEG3 PGM5 PIEZO1 PIGCP1 PKNOX2 PLD5 PLEKHA2 PLEKHA4 PLPPR4 PLXNA4 PNMA8A
PPP3CA PRR13P5 PRSS16 PTAFR PTPRH PTPRT PYGL QSOX1 RAB30 RASA4B RASA4CP REL RELB RETREG3 RGS18 RGS22 RHBDL3 RIMS4 RNLS RP11-426L16.10 RP11-748H22.1 RP11-762I7.5 RPSAP70 RRAGD SCML1
SCN4B SCUBE2 SEMA4F SERGEF SEZ6L SGPP2 SH3PXD2B SLC16A3 SLC1A1 SLC37A2 SLC66A3 SLCO2A1 SLCO3A1 SLFN11 SMIM5 SMOC1 SORCS3 SPAG4 SPMAP2 STC1 STOM STON1 STXBP5L SYNGR3 SYNPO
SYP SYT1 SYT13 SYT9 TCP11L1 TGFBR3 TLR2 TLR4 TMEM178B TMEM198 TMTC1 TNFAIP2 TNFRSF18 TNFSF15 TNS1 TRIB2 TRIM9 ULK4P3 UNC13D VWA5A WIPF1 WNT3A WNT9A ZIM3 ZNFX1

Down-regulated or lower (250):
SIX1, VEGFC, CNN3, SMN1, FKBP11, VWA2, CXCL17, FRMD4A, CALML5, C2CD4A, BMP4, ANXA3, CD44, PRR22, SPATS2L, MT-CO1, SNX3, MUC15, PLBD1, SH3BGRL2, CFAP107, C1D, MYCN, PLPBP, ZP2,
ARHGAP10, FRMD1, RERGL, CEACAM1, VIT, ARHGAP15, TGM3, PLEKHS1, CCDC144A, TRGC1, LHX1, CA2, OR7E94P, SOX2, AADAT, DUSP4, RNF144B, AC023283.1, B4GALNT2, RP4-706A16.3, CPAMD8, TNFSF10, GLUL, RPSAP9, KLF5,
FAM3B, TM4SF1, CYP2B7P, JPH1, CYP2J2, SERINC4, SH3RF2, RGPD5, EIF2A, NANOS1, CITED2, SOX9, PDZK1, FBXW8, PIP, ST3GAL5, LYZL2, SERPINE2, AC002075.4, ADH1C, PRLR, KLHDC7A, SPINK8, RP5-966M1.6, CTD-2192J16.17,
RP11-512M8.5, CTD-2207O23.3, PITPNM3, KRT7, TMPRSS2, AC004453.8, COL24A1, IRF2BP2, REG4, EDARADD, RP11-504P24.3, IL12A, GAREM1, ASCL1, PARP2, RP11-651P23.4, IL17RB, RNF125, MTUS1, RASGRF1, HMGA2, CGNL1, AKR1C3, CYP4F35P, RORB,
BAMBI, SESN3, COMMD2, LRRC31, LCN2, WNT5A, MGP, HIF1A, RPS4XP3, CHN2, EML4, CPHL1P, GPC5, BHLHE41, GGT5, RASL11A, PTCHD1, VAV3, CRISP3, EMP1, CLDN1, IL20RA, C9orf85, CD302, GASK1B,
CTD-3214H19.4, METTL9, FER1L5, MT-ATP8, LCP1, TOB1, RPL17-C18orf32, BTG2, RP11-717K11.2, RPL9P8, RPL5P9, TEX19, STK32B, SOSTDC1, MT-ND4L, MARK1, ZACN, RPL23AP2, IQGAP2, GTPBP2, HMGCS2, SUPT20H, ANO1, RP11-85G20.1, CMAHP,
CLGN, PPP1R3B, RCOR2, RP11-162P23.2, CAPN9, SMURF2P1, SORBS2, TRPV6, SCGB2A2, TFPI2, CACNA1C, RP11-256K7.1, CDK3, NFASC, SERPINA1, AC011933.2, MT-ND5, GNRHR2P1, HSP90AB2P, CEACAM6, GPX2, TENM2, SSR2, SLPI, PALLD,
SELENOP, NET1, DUSP6, ABCC8, AC009245.3, BPIFB1, POU2AF3, MRPS21, CTC-451P13.1, GPRC5B, AQP4, NIBAN1, PAK6, DOCK11, DMGDH, FZD4, DACH1, SMAGP, CCDC178, FGB, MARCKS, RP11-598P20.5, CDK14, ANKRD22, CEACAM5,
DISC1, ZNF423, SMIM31, SERPINA6, RCN1, LGALS8, TACR3, PALMD, STMND1, FMOD, TMCC3, EFNB2, GCNT1, SYT2, ABCG1, MS4A7, FAM241A, BMP5, GNA14, AMBP, MEX3A, POTEF, ITIH6, RPP40, PIP5K1B,
HSPB6, LRTM2, TTC6, CSTA, FN1, PAX9, AGR2, DOCK2, MUCL1, EGFL8, RP11-298I3.5, ALDH2, DNMBP, ERP27, SBDSP1, NUPR1, CORO1C, ARID5B, MYRFL, RPS26P8, RP11-592N21.1, CTD-2161E19.1, ZBTB7C, RP11-47I22.4, DAB2
